Organism: Homo sapiens
Source: Enrichr library LINCS L1000 Chem Pert
Set type: genes differentially expressed after treatment with a drug or compound
Resource: https://clue.io/

Up-regulated or higher (118):
ABCA4, ACO2, ADAM11, ADAMTS7, ADCYAP1, ADH5, AGRN, AK2, AKR1B1, AKT1, ALOX5AP, AOX1, APBA1, APMAP, APOE, ARHGAP19, ARHGAP33, ARHGAP35, ARHGDIA, ARID1A, ARIH1, ARL6IP1, ARSD, ATP11A, ATP1A1,
ATP2B3, ATP2C1, ATXN2L, AURKA, BCLAF1, BIN2, BMP10, CA4, CACNG5, CAPN10, CCND2, CCR9, CD44, CDC14B, CDKN2D, CEP68, CEP72, CFH, CHMP4A, CLDN15, CLN8, CLU, CYP51A1, DICER1, DMWD,
DPM2, EI24, EIF1AX, ELOVL2, EMC7, EN1, ENSA, EPHA3, EPOR, ESR1, EZH2, FAIM, FAM149B1, FBXL12, FLJ42627, FOXC2, GABRB3, GPR107, GYS1, H4C4, HDAC6, HLA-DRA, HNF4G, HOMER2, HSP90B1,
HUS1, IFT122, IL16, JPT2, KDM4A, KIF5C, LAP3, MIA2, MLEC, MYOZ2, NABP1, NOS3, NOSIP, NOTCH1, NPAS1, NTRK2, OGFRL1, PDGFRA, PRPF18, PTK2B, PTN, REEP5, SIRT3, SLC14A2, SLCO5A1,
SMNDC1, SMYD3, TCERG1, TLCD3A, TM4SF1, TMCO1, TNK2, UBE2C, UBQLN2, UTP14A, WASHC3, ZC3H7B, ZNF10, ZNF148, ZNF783, ZNHIT2, ZNHIT3, ZNHIT6

Down-regulated or lower (20):
- ACOT7 (acyl-CoA thioesterase 7)
- ARHGAP25 (Rho GTPase activating protein 25)
- ATXN7L1 (ataxin 7 like 1)
- CCDC33 (coiled-coil domain containing 33)
- CDK16 (cyclin dependent kinase 16)
- CPS1 (carbamoyl-phosphate synthase 1)
- CREB1 (cAMP responsive element binding protein 1)
- CUEDC1 (CUE domain containing 1)
- CYP2A7 (cytochrome P450 family 2 subfamily A member 7)
- DYNLL1 (dynein light chain LC8-type 1)
- ELAVL1 (ELAV like RNA binding protein 1)
- GAR1 (GAR1 ribonucleoprotein)
- LINC01565 (long independently transcribed non-coding RNA 1565)
- MAPKBP1 (mitogen-activated protein kinase binding protein 1)
- MELK (maternal embryonic leucine zipper kinase)
- NTRK2 (neurotrophic receptor tyrosine kinase 2)
- PLK1 (polo like kinase 1)
- SSTR3 (somatostatin receptor 3)
- TNFRSF4 (TNF receptor superfamily member 4)
- ZNF862 (zinc finger protein 862)

Set: CPC013 A375 6H-s1130-10.0
